# 28d CSA

Organism: Rattus norvegicus
Source: Enrichr library TG GATES 2020
Set type: genes differentially expressed in rat or human cells and tissues after a compound
Resource: https://toxico.nibiohn.go.jp/english/

Genes (370):
Dao, Sema3c, METTL7A1, Cd38, Mdfic, Rnd3, Hmmr, Mindy2, Sult2a6, Mgll, Aacs, Slc25a23, Galnt1, Pum1, Aldh1a7, Myadm, Ddx6, Sall1, Bhlha15, Phlda3, Pik3c2g, Laptm4b, Rac2, C2h4orf46, Gngt2,
Herpud1, Slc39a4, Sez6, Zfp148, Lims2, Slc29a1, Msn, Tyrobp, Igsf6, Flvcr2, Tmem268, Gpam, Fermt3, Eea1, Rchy1, Prtg, Pabpc1l2a, Efna5, Tlr8, Hm13, Sass6, Aig1, Gfra3, Fmo5, Msmo1,
Ihh, Rtn4rl1, Tent4a, Anxa7, Rnf125, Apoa4, Pip4k2a, Fyco1, Zyg11b, Foxh1, Mt2, Abhd1, Prlr, R3hdm2, Eif2ak3, Ly86, Cdc20, Loxl2, Cd53, Frk, Creld2, Slc27a5, Hmgcr, Arhgef3, Nectin3,
Nox4, Plekhb1, Edem2, St6galnac3, Smpd3, Unc93b1, B4galnt1, Crem, Lrtm2, Setd5, Tsc22d3, Slc6a9, Ankrd44, Hck, Tle1, Serpina7, Clec4f, Ppp1r9b, Ccl6, Nr1d2, Bet1, Ptpn18, Pmepa1, Elovl6, Irx1,
Abtb3, Armc9, Cyp4a1, Rasa3, Pld4, Slc25a25, Cd37, Lgsn, Ctss, Gsta3, P4ha1, Ifitm3, Aldh1a1, Arhgap30, Tmed3, Msh3, Rbm33, Chmp4c, Ablim1, Fam3c, Afp, Nfkbiz, Ca2, Lgals3, Paqr7,
Fcgr3a, Plaat3, Nupr1, Zfp354a, Ca3, Cyba, Dnajb9, Nampt, Tor3a, Pdcd4, Fyb1, Chsy1, Napsa, Pla1a, Prf1, Slc16a10, C1qc, Abcc3, Irf2bp2, Csad, Acy3, Mpped1, Hpgds, Tlr1, Slc10a2,
Ext1, Adgre1, Clec2d2l2, Asah1, Ugt2b34, Abcg5, Cd5l, Gmppb, Pck1, C1qa, St6galnac4, Il6r, Epha3, Ubd, Foxo3, Tsx, Folr2, Pde4b, Slc4a4, Fdft1, Ezr, Egr1, Acss2, Slc22a30, Cyp2d4,
Rprm, Pira2, Eprs1, Epcam, Sesn1, Tusc3, Wipi1, Lepr, P2rx7, Hdc, Obp3, Crybg2, Stac3, Igfbp2, Ptprn, Cdc42ep4, Gnat3, Ccl5, Cimap1b, Lrp11, Cd68, Bche, Arrdc3, Yars2, Slc38a2,
LOC684841, Adgrv1, 4933427D14Rikl, Ddit4, Pkp4, Cux2, Usp12, Ltbp4, Cd320, Cela1, Cxcl1, Sv2b, Ccnb2, Ptprc, Itgb2, PRSS43, Abhd2, Nr0b2, Hsd17b7, Lrrc8c, Lyst, Dram1, Golm1, Ethe1, Ebna1bp2,
Tle3, Trim24, Ppp2r1b, Coro1a, Itgal, Arl6ip1, Cyp2c13, Atp8b1, Hao2, Pycard, Hsd11b2, Spc24, Oaf, Smtn, Fcer1g, Xiap, Pla2g4a, Ly75, Tgfb1, Tspyl4, Abcg8, Fdx2, LOC100912167, Ssx2ip, LOC102550824,
Lox, Gucy1b2, Arhgap9, Slco3a1, Ptgs1, MUP8, Il7r, Rnpepl1, Rtn4, Pilra, Hmox1, Tmcc1, Grtp1, Cxadr, Sik2, H1f0, Irs3, Pdp2, Ugt2b34l1, Hyls1, Arpc4, Cited2, Lin7a, S100a9, Laptm5,
Tlr2, Cxcl9, Csf1r, Rt1-ec2, Anxa3, L3hypdh, Gldc, Pdk4, Akr1b7, Kiaa0040, Mvd, Herc1, Dusp1, Klf4, Prpf4b, Gzmk, Ago2, Clec4a1, Asns, Plbd1, Acsl5, Csrp1, Cyp3a18, Slc22a8, Tstd1,
Glipr1, Acly, Tmem150c, Ugt2b1, Cdc50b, Xpnpep2, Nectin2, Rrbp1, Mgat4b, Cyp2a1, C1qb, Zdhhc23, LOC100909739, Yrdc, Ptpro, Cpq, Camk2d, Xk, Prune2, Olr59, Tmem144, Chd1l, Isg20, Proser2, Ddhd1,
Ier3, Kng2, Nrg1, Zeb2, Cxxc1, Plvap, Ints6, Stat3, Srd5a1, Psat1, Rb1, Unc5cl, Psmb10, Fkbp11, Ube3a, Mgst2, Jpt2, Acsm2, Ccn2, RGD1559600, Zfyve1, Acmsd, Dusp6, Nfkbia, LOC102554796,
Eif4ebp3, Clec4a3, Sds, Ifrd1, Cyp3a2, Map2k6, Il33, Mup4l1, Rasgef1b, Ncald, Pik3c3, Adipor2, Ripk3, Adh7, Tfrc, Vamp7, Il6st, Ppp2r5e, Fam89a, Eif5b
